# SAPCD2

Organism: Homo sapiens
Source: CM4AI KOLF21J CRISPRi Gene Perturbation Atlas, Harmonizome

Up-regulated genes (208):
MARCHF6, GSTT2B, FAP, C1orf198, FEM1C, SPMAP2, GPRASP3, IL18R1, RP1, MTMR6, HSD3B7, GPR179, PYHIN1, C3orf22, ERAS, OR2I1, ACTR6, OTOR, OR11A1, BEND2, ALX4, RSPH4A, TRIM55, AQP8, ATL3,
TLR8, TEX19, FAM177A1, IL31RA, PPP1R3G, FAM229A, CCL17, DRC5, GPR12, PGA3, ADH1B, STMND1, PHRF1, ECE2, LRRD1, SPATA25, KLF1, DAO, MYL10, MANSC4, CCL4L2, SDR16C5, RBM20, INHBC, SLITRK2,
USP2, EIF3M, IL22RA1, GPR132, GNRH2, NRGN, RAB5C, HAL, CACNA1S, PRR15L, LHX6, ETV3L, OR6J1, FAM78A, CALCR, NAA11, LYLDT1, DNAAF1, LTF, TNFRSF9, MAJIN, PAX9, DSC3, VTN, UCP1,
WNT11, OR5V1, KCNA1, CDX1, S1PR3, ABCC11, UNC45B, TBC1D26, HIF3A, MSH2, PLA2G2C, HES2, SEC11C, DGCR6, SELENOW, PMP2, SIGLEC7, TBC1D3I, FGF8, CLEC4D, MYADML2, LBP, PPM1E, IL20RA, GHRH,
TEKT2, SLC17A8, GPSM1, SLFN11, SCGN, CLCN4, ENTPD8, SLC2A7, TATDN1, TAF7L, LY6G6D, PLVAP, PCDH19, FAM228A, KCNA2, ZNF804A, COX15, FN3K, PDF, FAM161B, USP37, ATG10, MBLAC2, EPHB3, AMER2,
CFI, CDRT4, S100Z, TAS2R10, TREML2, GUCY1A1, PNLDC1, TMEM74B, LRRC15, IZUMO4, SLC29A1, PRSS54, H4C15, CCL27, CFAP107, FLI1, OR2D2, TMEFF2, CEBPE, H2BK1, LRRC73, AKAP3, CRYGA, OR2T8, RASL11B,
TEKT1, RIOK2, KLF2, GATA1, MS4A5, ENPP7, KCNE2, SIM1, PTPN22, CA5A, R3HDML, HNF1A, TRIM61, SPRR2A, LOC124902436, NECTIN4, SOSTDC1, RSPH10B2, CLDN22, GUCA1C, FAM178B, DLL4, EDAR, PCDHGA12, SCARA3,
SLFN14, TPRA1, MLN, MSANTD1, CYP4A22, GJA3, SLC12A3, NYAP2, PLA2G12A, TBX20, FBXW8, CD46, NKX6-2, GPAT2, MAGEC3, RBKS, GUCY2F, TST, MAGEB17, CHTF18, DNAJC15, CAPS, EPPIN, NACC1, TMPRSS6,
AAGAB, CIMIP2A, A3GALT2, LMX1B, ITK, CIDEC, COA3, CHRM4
